Hydralazine-280 mg/kg in Water-Rat-Liver-5d
Rattus norvegicus, Enrichr library DrugMatrix

Set type: genes differentially expressed in rat or human cells and tissues after a compound
Resource: https://ntp.niehs.nih.gov/drugmatrix/

Up-regulated or higher (303):
Abcb11, Abcb6, Acaa1b, Acaa2, Acox1, Acsl4, Acsm2, Acss2, Acta2, Adh1c, Adh4, Auh, Agt, Ahcy, Aifm1, Akr1a1, Akr1c14, Akr1d1, Akr7a3, Alas1, Alb, Aldh6a1, Ang, Aox1, Ap2m1,
Apcs, Apoa1, Apoa2, Araf, Asgr2, Asic3, Atad3a, Tat, Atf3, Atg12, Atp1b1, Atp5f1a, Atp5f1d, Atp5mc2, Atp5mf, Azgp1, Baat, Banf1, Bcap31, Bsg, Btg2, C1qbp, C2, C5l1, Cd14,
Cebpa, Cept1, Ces1e, Chdh, Chka, Chpt1, Cltc, Cmbl, Cmpk1, Cops9, Cox19, Cox5a, Crat, Creg1, Cth, Ctsl, Cyb5a, Cycs, Cyp1a1, Cyp1a2, Cyp2c6, Cyp2e1, Cyp2j3, Cyp3a18, Cyp3a23-3a1,
Cyp51, Cyp7a1, Ddx21, Decr1, Degs1, Dmgdh, Dpyd, Dsp, Dstn, Eci3, Ehhadh, Eif3h, Eif4ebp1, Eif5, Emc3, Enc1, Ephx1, F10, Fabp1, Fads1, Fads2, Fam3a, Fbxw5, Fetub, Fmo1,
Fmo3, Fmo5, Ftcd, Furin, Gchfr, Gck, Gclc, Gdf11, Gdf15, Ghdc, Glod5, Glyatl2, Golga7, Grhpr, Gsr, Gsta2, Gstm1, Gsta3, Gstt1, Gstt3, Haao, Hacl1, Hadhb, Herpud1, Hibadh, Higd2a,
Hmgcr, Hmgcs1, Hp, Hpn, Hrg, Hsd17b12, Hspb8, Hspe1, Ibsp, Ifrd1, Il6r, Ilk, Immt, Insig2, Irak1, Ivns1abp, Jtb, Khk, Pnp, Lamp2, Lamtor1, Lamtor2, Lgals8, LOC120102456, LOC679725,
Lrpprc, Lurap1l, Mag, Marchf6, Mat1a, Mdh2, Me1, Mfsd2a, Mgst1, Mif, Mlycd, Mpc1, Mpst, Mrpl17, Mrps30, Mrps31, Mtus1, Ncln, Ndel1, Ndufa3, Ndufs2, Ndufs6, Ndufs7, Nedd4, Nipsnap1,
Nme1, Nop58, Nqo1, Nr1h4, Nudt4, Orm1, Os9, Osbpl9, Otc, Paics, Pdlim1, Pef1, Per1, Pfkfb1, Pgam1, Pgrmc1, Pigu, Pkdcc, Plg, Pmvk, Pnpla2, Pnrc1, Pold4, Polg2, Pon2,
Popdc2, Ppif, Ppm1f, Ppp4r3a, Prdx1, Prdx2, Prkar1a, Prkar2a, Proc, Prodh1, Psma1, Psmb7, Psmc1, Psmd11, Psmd3, Psmd9, Psme1, Pts, Pxmp4, Rack1, Rai14, Rapgef4, Rbm8a, Reep6, Rela,
Retreg1, Rexo2, RGD1563521, RGD1564906, Rheb, Rida, Rnase4, Rnf128, Rnf139, Rnf8, Rpl10, Rpl29, Rpl32, Rpl6, Rps15, Rps17, Rps20, Rps3a, Rps5, Rps8, Sar1b, Scarb1, Sccpdh, Scp2, Sdhd,
Sds, Selenbp1, Selenop, Serpina3m, Serpina3n, Serping1, Shmt2, Slc10a1, Slc22a18, Slc25a25, Slc25a3, Slc27a2, Slc2a2, Slc38a2, Slc6a13, Smad5, Srsf5, Srxn1, Stard10, Stmp1, Stradb, Sult1a1, Sult2a1, Tacr1, Timm23,
Timm8a1, Tmed9, Tmem205, Tmem97, Tnfrsf12a, Tprg1l, Tpsb2, Tsku, Tst, Ttc13, Ube2b, Ube2g2, Ubr4, Ufsp2, Ugdh, UGT1A6, Ugt2b15, Unc5a, Upb1, Uqcrc2, Usf2, Usp14, Vps51, Xylb, Zfp189,
Zfp354a, Zfp36

Down-regulated or lower (297):
Cyp2a2, Jade1, Ca3, Bola1, Prph, Rhot1, Spp2, C1h19orf12, Mmp2, Htra1, Cfi, Hmgn1, RGD1565157, Alas2, Mogs, Zc3h15-ps3, Pon1, Ostf1, Rbpms2, Avpr1a, Arg1, Stmn1, Ankrd13c, Glul, Pecr,
Yipf1, Serpind1, Polr2i, Wfdc2, Sgta, Echdc2, Cnpy3, Cyp2c22, Reln, Ran, Cisd1, Plcg1, Pitpnb, Alcam, Hnrnpm, Acy1, Cops4, Itih3, Stt3b, Dnajb9, Hal, Psma5, Vtn, Slc34a2, Gls2,
Tpt1, Urah, Washc3, Prdx4, Capn15, Fabp7, Sparc, Pdcd6ip, Eef2, Gbe1, Adi1, Pemt, Hsd17b2, Sec23b, Cp, Ces1c, Selenow, Eef1b2, Sec11c, Bpnt1, Uso1, Gnmt, Sec11a, Rps19, Ldha,
Pfdn5, Tsc22d1, Msrb1, S100a16, Cdh1, Gk, Rps11, Cisd3, Acly, LOC120101643, Hbs1l, Icam1, Stap2, Vdac2, Tfam, Churc1, Tmem256, Nlgn2, Swi5, Srd5a1, Map2k5, Cxxc5, Ndufa5, Creld2, HSD3B,
Zfp36l1, Fahd2a, Psma4, Mrpl11, Nt5e, Acadl, Cd74, Psmg1, Ssr2, Hsd3b7, Rarres2, Cox14, Lcat, Rcl1, Wbp1l, Lman1, Tars1, Samm50, Rnls, Inhbe, Cideb, Manf, Tubb4b, H1f0, Aldh3a2,
Rpl23, Npm1, Rpsa, Bckdhb, Eif2s1, Psme2, Tram1, Dab2ip, Nsdhl, Nrep, Thap3, Rps6, Sert1, Pdia3, Micos10, Ndufv2, Stat2, Gne, Serpina3c, Tmpo, Pkig, Ninj1, Notch2, Erlin1, Oaf,
Mrpl41, Ddc, Copz2, Tcp1, Amacr, Cdc42, Peli1, Sult1e1, Enpp2, Gabarap, Psmc4, C13h1orf115, Sdhb, RGD1309362, Hspa5, Fcna, Kank1, Gusb, Pmpca, Dlc1, Fbp1, Slc25a10, Snrnp25, Apoc1, Adora3,
Rnaset2, Gnb1, Naxd, Bkgd, Rdh7, Cpn1, Rab29, Grpel1, Fcf1, Itm2c, RT1-Da, Myh9, Ndufb8, Anapc11, Perp, Nfe2l2, Sf3b2, Selenof, Cxcl12, Babam2, Fbxo9, Ltap1, Mgmt, Isca2, Stac3,
Enpp1, Rbp1, Spcs3, Cd302, G0s2, Rbbp7, Dpys, Clpx, Mrpl28, Sephs2, Fasn, Cdipt, G6pc1, RGD1561181, Son, Hadh, Acp2, Nme3, Nit2, Cpq, Snrnp27, Kdelr1, Cyp2c11, Sub1, Ccdc47,
Qprt, Osgin1, Use1, Lamp1, Puf60, Kmo, Nudt16l1, Ccl6, Tbca, Retsat, Macrod1, Nr1h3, Ubl4a, Atp5mc3, Itih4, Gucy1b2, C9, Acsl1, Ldhal1, Pklr, Mrps23, Tubb5, Adipor2, Cdo1, Ivd,
Sypl1, Vegfa, LOC685548, Rps10, Hspa8, Igfbp3, Csrp1, Tmem14c, Hao2, Pccb, SULT1C1, Rcbtb2, Snw1, Plk2, Pcca, Rab11a, C18h18orf32, Slco2b1, Abcc6, Pacc1, Serp1, Rab6a, Amfr, Cela1, St3gal6,
Npc2, Txnip, Cul3, Adtrp, Pc, Tyrobp, Pop5, Apoa5, C4bpb, Apoe, Atp5f1c, Prkd3, Pabir1, Acox2, Rbis, Echs1, Atp5mc1, Cope, Mrpl15, Eif4e, Mgat4b, Lipc
